Organism: Homo sapiens
Source: Harmonizome dataset Tahoe Therapeutics Tahoe 100M Perturbation Atlas
Set type: drug perturbation
Association: gene-drug perturbation associations by differential expression of gene following drug perturbation
Measurement: gene expression by RNA-seq

Increased expression (100):
CDH11, GDA, GRAMD1B, NAMPT, TXNRD1, ASPH, EPB41L3, CYP1B1, NRCAM, SLC39A8, TRIO, NPAS2, EFNA5, PCBP3, SAMD4A, BCAR3, NEK7, DCBLD2, SLC7A11, ZEB2, ADAMTS6, ARHGAP29, SLC7A2, SPTBN1, MFF,
PTPN12, TM4SF1, CD109, TNPO1, ANKRD28, COL5A2, ENAH, MYOF, ITPRID2, PTGR1, CTSC, RAB3B, GPAT3, MKI67, LIMCH1, DOCK4, IGF2BP3, CFLAR, CENPF, AGFG1, CDC42BPA, BMERB1, TBXT, AVL9, WDFY2,
ABCC2, SCD, TFPI2, COL4A6, KYNU, PGK1, LAMC1, TGFBI, NUCKS1, OGA, ALPK2, TBC1D8, TNFRSF19, ASPM, ZMYND8, RTN4, TOP2A, CARD16, TMSB4X, MALT1, MAP3K20, AKR1C1, MYH9, PRKACB, SH3KBP1,
WWTR1, RGS2, BRWD3, HSD17B12, AHNAK, TUSC3, ZBTB38, ANKRD36, TMX4, PHLDB2, GLIS3, PRRC2C, DYNC1H1, TM9SF3, ZC3H12C, IGF2R, ABCC3, FLNB, RLIM, PARP4, CSGALNACT1, SEPTIN10, SEMA3A, SUB1, HIF1A

Decreased expression (100):
- HSP90B1 (heat shock protein 90 beta family member 1)
- CD55 (CD55 molecule (Cromer blood group))
- HSPA5 (heat shock protein family A (Hsp70) member 5)
- PDE3A (phosphodiesterase 3A)
- PDE4D (phosphodiesterase 4D)
- FN1 (fibronectin 1)
- DPP10 (dipeptidyl peptidase like 10)
- ABL2 (ABL proto-oncogene 2, non-receptor tyrosine kinase)
- CDH13 (cadherin 13)
- PLCB1 (phospholipase C beta 1)
- P4HB (prolyl 4-hydroxylase subunit beta)
- PTPRM (protein tyrosine phosphatase receptor type M)
- IGFBP3 (insulin like growth factor binding protein 3)
- PRKN (parkin RBR E3 ubiquitin protein ligase)
- VIM (vimentin)
- ARIH1 (ariadne RBR E3 ubiquitin protein ligase 1)
- HERC4 (HECT and RLD domain containing E3 ubiquitin protein ligase 4)
- ERO1A (endoplasmic reticulum oxidoreductase 1 alpha)
- BASP1 (brain abundant membrane attached signal protein 1)
- VCL (vinculin)
- AUTS2 (activator of transcription and developmental regulator AUTS2)
- LSAMP (limbic system associated membrane protein)
- GAPDH (glyceraldehyde-3-phosphate dehydrogenase)
- RABGEF1 (RAB guanine nucleotide exchange factor 1)
- NDRG1 (N-myc downstream regulated 1)
- ZSWIM6 (zinc finger SWIM-type containing 6)
- P3H2 (prolyl 3-hydroxylase 2)
- ZC3HAV1 (zinc finger CCCH-type containing, antiviral 1)
- PTMA (prothymosin alpha)
- PLEKHA5 (pleckstrin homology domain containing A5)
- SMOC1 (SPARC related modular calcium binding 1)
- ATP1B3 (ATPase Na+/K+ transporting subunit beta 3)
- AGTPBP1 (ATP/GTP binding carboxypeptidase 1)
- INTS6 (integrator complex subunit 6)
- PM20D1 (peptidase M20 domain containing 1)
- ADGRD1 (adhesion G protein-coupled receptor D1)
- CUX1 (cut like homeobox 1)
- PDIA3 (protein disulfide isomerase family A member 3)
- NR4A2 (nuclear receptor subfamily 4 group A member 2)
- SMAD2 (SMAD family member 2)
- DENND1A (DENN domain containing 1A)
- RPS6 (ribosomal protein S6)
- XYLT1 (xylosyltransferase 1)
- NR4A1 (nuclear receptor subfamily 4 group A member 1)
- CADM2 (cell adhesion molecule 2)
- AGAP1 (ArfGAP with GTPase domain, ankyrin repeat and PH domain 1)
- RAB7A (RAB7A, member RAS oncogene family)
- SQSTM1 (sequestosome 1)
- ATP2B1 (ATPase plasma membrane Ca2+ transporting 1)
- CTNND2 (catenin delta 2)
- GLRX (glutaredoxin)
- HSP90AA1 (heat shock protein 90 alpha family class A member 1)
- MAML3 (mastermind like transcriptional coactivator 3)
- DHRSX (dehydrogenase/reductase X-linked)
- CTBP2 (C-terminal binding protein 2)
- FTL (ferritin light chain)
- NR4A3 (nuclear receptor subfamily 4 group A member 3)
- EZR (ezrin)
- HILPDA (hypoxia inducible lipid droplet associated)
- GBE1 (1,4-alpha-glucan branching enzyme 1)
- CHD1 (chromodomain helicase DNA binding protein 1)
- PITPNC1 (phosphatidylinositol transfer protein cytoplasmic 1)
- CANX (calnexin)
- SPAG9 (sperm associated antigen 9)
- EGR1 (early growth response 1)
- PCBP2 (poly(rC) binding protein 2)
- PCDH15 (protocadherin related 15)
- RAD51B (RAD51 paralog B)
- CHL1 (cell adhesion molecule L1 like)
- NCKAP5 (NCK associated protein 5)
- NT5C2 (5'-nucleotidase, cytosolic II)
- NFAT5 (nuclear factor of activated T cells 5)
- PPP1R15A (protein phosphatase 1 regulatory subunit 15A)
- OGDH (oxoglutarate dehydrogenase)
- CALR (calreticulin)
- MARCHF1 (membrane associated ring-CH-type finger 1)
- YBX3 (Y-box binding protein 3)
- RBPJ (recombination signal binding protein for immunoglobulin kappa J region)
- SOX6 (SRY-box transcription factor 6)
- RPS8 (ribosomal protein S8)
- HSP90AB1 (heat shock protein 90 alpha family class B member 1)
- MAP7 (microtubule associated protein 7)
- BNIP3L (BCL2 interacting protein 3 like)
- FNDC3A (fibronectin type III domain containing 3A)
- LAMA5 (laminin subunit alpha 5)
- HSPA9 (heat shock protein family A (Hsp70) member 9)
- TTC28 (tetratricopeptide repeat domain 28)
- KMT2E (lysine methyltransferase 2E (inactive))
- OXSR1 (oxidative stress responsive kinase 1)
- HNRNPC (heterogeneous nuclear ribonucleoprotein C)
- PKM (pyruvate kinase M1/2)
- HERPUD1 (homocysteine inducible ER protein with ubiquitin like domain 1)
- ASCC3 (activating signal cointegrator 1 complex subunit 3)
- NBEAL1 (neurobeachin like 1)
- ANXA2 (annexin A2)
- CXCL8 (C-X-C motif chemokine ligand 8)
- OASL (2'-5'-oligoadenylate synthetase like)
- IMMP2L (inner mitochondrial membrane peptidase subunit 2)
- STC1 (stanniocalcin 1)
- MORF4L2 (mortality factor 4 like 2)

Set: Lopinavir_NCI-H460
Lopinavir perturbation in NCI-H460 cell line (Tahoe Therapeutics)
